Organism: Mus musculus
Source: Enrichr library SysMyo Muscle Gene Sets
Set type: genes differentially expressed in disease samples or models against controls
Resource: http://sys-myo.rhcloud.com/

Up-regulated or higher (188):
Tpm3, Dclk1, Myh3, Pgap4, Myog, Aamdc, Myom3, Etfrf1, Grtp1, Serpinb9g, Stk11ip, Ghr, Cilp, Fam20a, Abhd1, Angpt4, Tmem38a, Pacsin3, Tceal7, Reep1, Actn3, Ablim3, Atp1a2, Srl, Mybpc2,
Egln3, Klhl41, Nid2, Cxcl12, Hephl1, Trdn, Pfkm, Plpp1, Mustn1, Fbxw7, Tm6sf1, Ephb6, Tnnc2, Casp12, Pgam2, Islr, Fgf21, Copz2, Myh1, Cdh11, Rilpl1, Tecrl, Tmem182, Cox8b, Mylpf,
Gdf5, Mt2, Spink4, Hrc, Ctla2a, Slc40a1, Pdlim3, Filip1, Mymx, Myl4, Tmem140, Tmem158, Selenop, Unc45b, Tnnt2, Bgn, Fez1, Mt1, Trim54, Tnnt3, Hjv, Rbm24, Otog, Tbx15, Atp2a1,
Gpr155, G0s2, Myhas, Erbb3, Atp2a2, Neb, Tnni1, Svil, Gulp1, Ip6k3, Cap2, Csrp3, Enpp1, Cd36, Cfh, Macrod1, H3c15, Tnnc1, Mb, Hspb3, Lmod2, Mamdc2, Ldb3, Ogn, Casq2,
Pdgfrb, Rap1gap2, Casq1, Hspb2, Prkag3, Adamts5, Dhrs7c, Dcn, Calml4, Lmod3, F3, Map1lc3a, Cavin4, Tspan32, Apobec2, Itgb1bp2, Myh4, Stk17b, Adss1, Tnnt1, Smpx, Tmem38b, Mymk, Trim63, Myom2,
Bmper, Mmp2, Mef2c, Postn, Tnni2, Bmp4, Phkb, Itm2b, Mrln, Lpl, Rtn2, Klhl40, Ms4a4d, Tspan13, Ckm, Plaat3, Actc1, Myoz2, Stac3, Pygm, Qpct, Pink1, Acsl6, Medag, Porcn,
Col6a2, Msln, Spon2, Tmod1, Fbn1, Gadd45a, Wnt10a, Cav3, Cp, Tgfb3, Mgst1, Aldh3b1, Ctla2b, Art1, Serpinb7, Mybph, Lztfl1, Nrep, H1f2, Cpq, Colec12, Ccn3, Cdh13, Col1a1, Chrng,
Sh3bgr, Sdc2, Eda2r, Fst, Hspb7, Ctxn3, Rab40b, Myh8, Foxred2, Txlnb, Ankrd2, Sgcg, Col6a1

Set: MGS1065 Murine C2C12 myotube OverExp miR378 6d diff v 0d diff GSE51883
Study: GSE51883
